Organism: Mus musculus
Source: Enrichr library RNA-Seq Disease Gene and Drug Signatures from GEO
Set type: genes differentially expressed between conditions of a GEO RNA-seq study
Resource: http://www.ncbi.nlm.nih.gov/geo/

Up-regulated or higher (496):
Coro1c, Lamc1, Sec24d, Errfi1, Fkbp14, Arhgap29, Timp4, Dab1, Rpl32, H4c8, Sox8, Rps24, H3c15, Prc1, Megf9, Pgpep1, Eef1a1, Add2, Zfp189, Atp5mk, Rps20, Rps27l, Ndrg2, H1f5, Nedd9,
Tigd2, Elmo1, Sall3, Ocrl, Cpne7, Srsf1, Zcchc24, Bpnt2, Rpl36a, Nusap1, H2bc3, Rpl23, Rps13, Cdh19, Coxfa4, Cpe, Akap12, H3c2, Slc19a2, Dyrk3, Psat1, Idh1, Slc38a2, Sybu, Stt3b,
Ank2, Ddit4, Hip1, Plcd4, Rbbp7, Crot, Lfng, Qki, Arhgap18, Smox, Rasl11a, Luzp2, Plekhf1, H4c1, Smc2, Rtkn, Rpsa, Rpl7a, Olfm2, Rpl37a, Cspg4, H3c10, Nwd1, Lnpep, Rab31,
Mgll, Chst2, Cdc37l1, Dusp6, Galnt16, Kif5b, Zfp276, Susd6, Hmmr, Ralgds, H2bc7, Rps15, Rxra, Map4, Rpl17, Tmem106b, Rapgef4, Ncald, Bcl2l1, Cebpd, H3c7, Rps25, Arhgap31, Igfbp2, Tnik,
Trib1, Rps5, Hepacam, Arc, Gria2, Mt1, H2ac11, H4c11, Chka, Sema4b, Selenop, Kcnn2, H2bc18, Lifr, Plce1, Skp1, H4c14, Rps28, Baiap2, Svil, Kdm7a, Rpl13, Spire1, Sdc4, Btf3,
H3c8, Ezr, Klhl13, Limd1, Xpr1, Sap30, Lrrc58, Foxo3, Fam117b, Pim3, Irf2bp2, Atp5mg, Hsd17b4, Psmc3, H2bc14, Atp5pb, Akap6, Zfp281, Aldoc, Nono, Tbl1x, Fam107a, Cotl1, Fgfr3, Abcg2,
Tiparp, Cox7a2, Adipor2, Grm5, Pik3c2a, Mfsd2a, Frmpd1, Pbk, Srebf1, Ptk2b, Adm, Gm15500, Slc39a14, Sptan1, Capn5, Prdx6, Ppp1r14b, Tmx1, Lgalsl, H2ac6, Rpl31, H3c3, Got1, Ahcyl1, Rplp0,
Acsbg1, H2bc11, Atp5f1e, Ncapd2, Rhoj, Agt, Prps2, Rps14, Rpl8, H1f1, Ccdc107, Per1, Cftr, Rrp1b, Smad3, H1f3, Smc5, Gpd1, Hmgn2, Top2a, Pkd1, Ccnb1, Ppia, Rpl9, Msi2,
Mat2a, Ppm1k, Rps17, Cpne1, Trp53inp1, Calm1, Tmsb10, Tprn, Ptpn13, H3c13, Klf15, Serpine2, Pip4k2a, Fkbp5, Klf13, Sv2c, Col5a3, Rps2, Mras, Pik3r1, Mt2, Nmnat2, Cav1, Dynlt1f, Ralgps1,
Ttyh3, Sesn1, Xylt1, Rpl10a, Tnpo1, Ssna1, Sparcl1, Psmb7, Bcl6, Trf, Gm14434, Adamts9, Lims1, Endod1, Acly, Ndfip1, Ccdc141, Ptprj, Rpl19, Paqr8, Tmsb4x, Bzw1, Nudt21, Dynlt1b, Azin1,
Rpl41, Rgl1, Rpl26, Erf, F3, Tmem229b, H2bc12, Cdh20, Stmn1, Rps4x, Fryl, H4c6, Gfap, Arl4d, Arvcf, Ndufv2, Tbc1d10a, Calcrl, Plcg1, Sbk1, Dgkz, Nme2, Camsap2, H4c4, Bcat1,
Glrx3, Atp5pd, Ccna2, Prdx1, Ssr3, Cd81, H4c17, Mcu, Rps7-ps3, Kank1, Tm7sf3, Calu, Sdhd, Slc25a5, H4c3, Aco2, Mdh1, Psma6, Dlgap4, Nfkbia, HIST1H2AP, Eef1d, Tram1, Trim9, Pfn2,
Peg3, Pttg1ip, Hmgb1, Tns3, Zeb1, Smg7, Golm1, H2bc6, Chd9, Rhou, Tpx2, Vapa, Acat2, Eif4e, Gna13, Prr5l, Cdk1, H1f4, Rpl3, H4c2, Rps19, Igfbp3, Rps3a1, Meis1, Serinc3,
Pank3, Mapk4, Fat4, Cacna1h, Fzd10, Aplp2, Prss23, Rtcb, Idh2, Ssx2ip, Cox7b, Puf60, H2bc4, Abhd17b, Osbpl11, Cables1, Cdkn1a, Tmod2, Rpl39, Per2, Rpl10, Dlg5, Ak3, Zfp24, 9330159F19Rik,
Mycl, Rpl24, H2bc8, Stag2, Zbtb16, Rpl7, Rhob, Usp2, Sh3rf1, Mbnl2, Ppp1r9b, Pebp1, Sfxn1, Rpl30, Nek7, Rpl15, Xtbd1, Rrm1, Tnfrsf21, Dpy19l4, Gm28437, Pmp22, H2ac18, Arhgef4, Atp5f1b,
Sh3pxd2b, Arl6ip1, Golph3, Mfhas1, H2bc22, Usp54, Uqcr10, Slc39a7, Rplp1, Tob2, Eif4a1, Fbh1, Rps11, mt-Co2, Rcan2, Itgb5, Kpna2, Lpin1, Rps6, Rps18, Lss, Eif4h, H2bc15, Ppp1r3c, 5031439G07Rik,
Kitl, Peg10, Tsc22d3, H2az1, Rpl27-ps3, Amotl1, Hnrnpk, Iqgap2, H2ac13, Enah, Ppp5c, Cntn1, Atp5f1a, Rpl35a, Rpl13a, Otud5, L3mbtl3, Map7d2, Traf7, Nsmce3, Etv5, Crip2, Mxd4, Snn, Atp1a1,
H2ac19, Eif2s3x, Smad5, Ndufc2, Ccng1, Rpl27, Rps15a, Lrrc8a, Rps8, Slc25a4, Phgdh, Jade2, Dennd11, Ran, Nudt9, Pcna, Trim35, Gfpt2, Rps3, Nptx2, Glul, Dbx2, Gm10053, Thrsp, Sf3b1,
Rab3b, Tuba1b, Arid5b, Bbx, Mertk, Hif3a, Calm3, Msmo1, Ada, Zfp740, H2ac4, Fdps, Atp5f1c, Rack1, Atp5po, Tsc22d1, H3c6, Spag5, Tef, Erbin, H3c11, Gm10275, Klf9, H3c1, Creb5,
Adora1, H4c12, Gpt2, Rapgef2, Irx2, Rpl23a, Cd109, Acsl3, Psma2, Hspa8, Ckb, Fam13a, Mt3, Zhx3, Ociad2, Gstm1, Ddx1, Agfg2, Gm21596, H3f3a, H1f2

Down-regulated or lower (496):
Dtx4, Ddx6, Nup153, Spry2, Inka2, Zbtb41, Usp34, Tnc, Adgrb2, Arhgef26, Fem1b, Aldh1l1, Emp1, Hnrnpdl, Sox2, Gnb1, Fzd3, Ywhaz, Nptx1, Pogk, Ppp3ca, Nfia, Srrm2, Cspg5, Acox1,
Sesn3, Lrrc4b, Nfe2l1, Rasal2, Rap2b, Pik3r3, Bex2, Prkar1a, Fat3, Actg1, Hook3, Trip12, Hdlbp, Nrxn1, Cdc42ep1, Oga, Cxxc5, Trrap, Lratd1, Uaca, Aff4, S1pr1, Nop58, Ldha, Appl2,
Anp32a, Timp3, Ywhab, Dock7, Akap9, Celf1, Hmga1, Hsp90ab1, Hnrnpa1, Pja2, Caprin1, Mfge8, Ankrd28, Hmgcs1, Tubb2b, Eif3b, Map4k4, Rev3l, Mib1, Tpi1, Hnrnpa2b1, Mmd2, Ccdc88a, Rimklb, Pdlim5,
Sfxn5, Rnf122, Fgd4, Taok1, Appl1, Ppp1r12a, Chd1, Lrig1, Gpm6b, Purb, Txn1, Ubr4, Xpo1, Mapt, Otud4, Adgrg1, Dnajc13, Eid1, Adam10, Psap, Eif4g1, Lmna, Jmjd1c, Naa15, Me1,
Snx27, Pkm, Arl2bp, Picalm, Wdr1, Ptprs, Mef2c, Pcdh10, Myo5a, Il1rap, Hnrnph1, Bsg, Nktr, Anxa2, Tardbp, Aif1l, Klf10, Kat6a, Mex3a, Mtss2, Lama5, Ermp1, Myc, Scd2, Gm29216,
Arl4a, Ankrd17, Ddx17, Mapk1ip1l, Maged2, Srsf2, Sptbn1, Noct, Tmem72, Cnot6, Klf7, Slitrk2, Canx, Cald1, Jam2, Syne2, Calm2, Znrf2, Pum2, Synj2, Srsf5, Tnfrsf12a, Rab6a, Nfib, Ano6,
Wls, Syncrip, Slc4a4, Gm42927, Cplx2, Ppp2ca, Hk1, Nmt2, Ddx5, Hnrnpu, Specc1, Epn2, Plat, Gnai2, Tbc1d4, Neto2, Wnt7b, Brd2, Gm17131, Rhoq, Slc4a7, Gm21092, Foxn2, Npm1, Gab1,
Apoe, Kmt2c, Cd63, Vdac1, Rlim, Eif3a, Hif1a, Cd44, Sox11, mt-Co1, Soat1, Ncor1, Luc7l3, Mtrnr2l7, Serpinh1, G3bp1, Cand1, Rad21, Slc1a3, Rab8b, Ipo7, Fermt2, Tle4, Cdv3, Nf1,
Pde4b, Phip, St13, Larp1, Egfr, Zfp106, Fads2, Sgpl1, Dync1h1, Tuba1a, Ubr5, Eeig2, Trib2, Itga6, Tubb2a, Chsy1, Rsl1d1, Kcnip3, Arhgap32, Sdc3, Aldoa, Serbp1, Slc5a3, Stk40, Srsf7,
Srsf10, Klhl23, Prrc2b, Glud1, Aqp4, Fez1, Wwtr1, Lrrfip1, App, Nckap1, Pcm1, Dst, Hes5, Ptp4a1, Lrp1, Myo9a, Pabpc1, Kpnb1, Nes, Etf1, Wdr43, Btbd17, Rock2, Tril, Mest,
Wsb1, Nop56, Nrp1, Pea15a, Irs1, Hspa9, Larp4, Pxdn, Cdk17, Herc1, mt-Nd5, Pip4k2b, Zdhhc21, Bltp1, Slc38a1, Arf6, Cnn3, Prrx1, Scaf11, Brwd1, Pde3a, Kmt5a, mt-Atp6, Hnrnpa3, Ttc3,
Tpt1, Fut8, Gm28661, Hbegf, Id3, Ftl1, Adgrv1, Atxn10, Psmd1, Pygb, Mybbp1a, Adam19, 6820431F20Rik, Hnrnpr, Arhgef12, Tagln2, Olig2, Nisch, Ero1a, Mybl1, Maged1, mt-Nd1, Kcna2, Cd93, Ywhag,
Hdac5, Ccnd2, Atrx, Sema6a, Llgl1, Birc6, Spry4, Nsd1, Mycbp2, Morf4l1, Ncam1, Nav2, Eps8, Zmym4, Stat3, Rhoa, Jcad, Mindy2, Eif4g2, mt-Co3, Eif3c, Hnrnpd, Vav3, Cbx5, Fasn,
Flna, Pcp4l1, Gapdh, Map1b, Myh10, Mki67, Col5a2, Pcdhgc3, Pla2g7, Tjp1, Tubb6, Tnks2, B3gnt5, Kpna3, Rasa3, Huwe1, Cdc50a, Arl4c, Ppp1cb, Sbno1, Vcp, Eef2, Bmpr2, Ptprz1, Ddr1,
Nedd4, Cx3cl1, Sqstm1, Ncan, Dcaf7, Ilf3, Sema3a, Rorb, Dhx9, Ccnd1, Msh6, Marcks, Cnot1, Gm20716, Arap2, Usp9x, Schip1, Fbn2, Fubp1, Myo6, Luc7l2, Dclk1, Nrep, Sema6d, Itm2b,
Ddx3x, Tmem47, Map2, Slc6a11, Kif1b, Fabp5, Afdn, Srgap2, Msn, Ptpra, Gpi1, Cep170, Eno1, Nucleolin, Tcf12, Gm45038, Zfp451, Kif21b, Igfbp5, Eif4b, Smarcc1, Trp53bp1, Syt11, Cdc42se2, Ubr3,
Fscn1, Hsp90b1, Fat1, Ednrb, Ptch1, Mfap3l, Chd4, Mims1, Adcyap1r1, Kmt2a, Pafah1b1, Emp2, Ntrk2, Smg1, Plpp3, Dnmt3a, Hp1bp3, Macf1, Ccdc50, Nopchap1, Akt3, Pgk1, Cdk5rap2, Ddx21, mt-Nd4,
Cct4, Iqgap1, Hspa4, Fbln2, Eif1, Lgals1, Naa50, Rtn4, Ptpn4, Rif1, Cnbp, mt-Cytb, Sall2, Nap1l1, Abhd2, Cpt1a, Bcan, Fut9, Prpf8, Ywhah, Vgll4, Vegfa, Ca2, Itga7, Rassf3,
Apc, Lamp2, Itgb1, Nnat, Kidins220, Ywhae, Ptn, Arrdc3, Son, Fbxo32, Ahctf1, Mga, Sash1, H3f3b, Fabp7, Myo10, Agrn, Tpr, Ewsr1, Actr2, Nr3c1, Pde1b, Pbx1, Mdn1, Prkacb,
Nrn1, Dclk2, Rbm25, Phldb1, Extl3, Cavin1, Nsd2, Spag9, Slc6a1, Tcf4, Zfp365, Dpysl3, Ranbp2, Sox9, Ap2b1, Jun, Pgam1, Slc25a25, F2r, mt-Nd2, Prrc2c

Set: Dexamethasone Embryonic hypothalamic progenitor-stem cells - Female 100 nM 4 hrs GSE55113
Study: GSE55113
